# KLF13

Organism: Homo sapiens
Source: ChEA3 benchmark signatures
Content: genes that change after knockdown of a transcription factor in a lymphoblastoid line

Genes (600):
MRPS6, KLF13, DENND6A, EEF2K, ARG2, FAM91A1, MKKS, GLOD4, FBXL15, SMCR5, ZBTB32, GPT2, KIFAP3, SCAND1, SNX27, DEDD2, PTPN4, CYC1, CKAP5, CKB, ATG4A, ERAP2, PRPF38B, MAP7D2, MAGED2,
ACSS2, PARVG, UNC119B, MTMR14, CBR4, A4GALT, RIMKLB, CAT, CCDC167, CXXC4, COPS4, CORO1C, PPIE, SH3BP1, SNORD84, PAQR7, GALNT18, STX4, STK3, XXYLT1, CAPN1, PRKCB, RBBP9, COMT, TNFRSF19,
ST13, DNTTIP1, MKLN1, GZMH, ANAPC11, CENPH, TMT1A, FAM111A, XPC, SEC62, CCNF, SLC25A43, TERF2IP, CAMP, IQCK, PRMT2, COPB1, SPSB3, SLC26A6, EEF1AKMT3, TMEM14A, YPEL3, RFNG, DNAJB9, LAG3,
STARD7, ZDHHC16, SLC8B1, MZF1, ZNF124, HMHB1, ZNF549, YY1, RECQL4, TMEM44, TRMU, CLEC2D, PLAC8, PCID2, HYAL3, SOX4, RBP5, DPY30, DCTPP1, CRYM, TXNIP, LRRC56, SMIM30, GYPC, CCL22,
HSPB1, PHF1, RNF167, EFHC1, ATF5, HPS5, PLIN3, BICD2, CDC42SE2, BIRC3, ZNF181, IFT74, RAVER1, CA4, HSPA4L, MTMR6, AKAP19, KCNH6, RAB3C, PPM1F, BATF3, PARD6A, ZNF830, CCR2, ELP5,
MARCKSL1, TMEM208, SWT1, TXN2, CNN3, C3orf62, GOLGA5, GNE, COPB2, ACVR1, NOTCH1, JRK, CAMK1, PLAUR, TMEM170B, ADAM19, MINDY3, CLIP3, SIRPA, ZFP90, MEA1, SHISA5, CHCHD6, B4GALT5, PRPF19,
DOCK6, SAMD9, THEM4, CFAP91, NFKBIZ, FDX2, TRIM47, ARPC5L, INKA1, CEBPG, FSTL3, CHCHD4, TMEM80, UCHL1, PRRT3, WDR83OS, NEUROG2, SSBP3, MYPOP, TOM1, CSK, LTBR, CARHSP1, AUTS2, BCL3,
ZFP69B, OXR1, UBR7, JADE2, TPTE2, GIN1, ZNF146, GZF1, PPIL1, UBXN1, TAF6, MOAP1, SGSM2, CCDC92, HACL2, ATXN2, TMEM17, ABRAXAS1, SLC7A1, UBE2E2, CMTM7, EDRF1, SRRM1, INPP5E, CIITA,
BCL2L15, GNG8, CALM1, TNFRSF11B, EVI5, CCND2, UBE3D, ULK1, CCL25, S100A11, FRG1, MXD4, MT1X, UFL1, NDUFA10, TUBB2B, NPM3, SLC44A2, IFNA2, YPEL2, TASL, TCFL5, NIPA2, RAF1, RRAS,
BANF1, KLHDC9, TFDP2, AIFM1, SLC35D4, H2AC6, SPATS2, CXCL16, PPP2R5D, UNQ6494, ITPR3, COQ8A, METAP1, TMBIM4, ZNF239, ETS2, ADI1, GMNN, GTPBP4, YIPF1, SDAD1, PLS1, SCYL1, SAT2, TMEM203,
BPHL, NAIF1, SLC25A15, LTA, KLF11, MPI, DNPEP, GALE, RRAD, UBA6-DT, NCSTN, COPS7B, CTNS, NUTF2, TBC1D9, GSTZ1, HEG1, NANOS3, TOP1MT, USP30, ITGA4, MLLT11, PGLS, UGDH, POFUT2,
MRPL52, BATF, ALOX5AP, IPO13, FOXO4, SYNJ1, DHRS9, UNC50, CHEK1, PCBP4, NTAN1, TIPARP, RGCC, DUSP3, COPS6, CFAP36, LRSAM1, CXXC1, TYW2, LYSMD2, LNPK, TNPO1, MT1F, LIMA1, SLC25A4,
PLBD1, GLDC, SCAI, LHX2, SPTY2D1, WSB2, CHAF1B, SLC22A5, CASD1, RECQL, RASGRP3, CCDC24, VPS28, TMEM108, ZNF691, IFNA21, ECHDC2, SNORA28, CITED2, TGFBI, AIG1, CCDC90B, GLIPR2, TNFRSF9, OCEL1,
H3-3B, STK36, MYH9, ACTR2, MINDY1, MARCHF2, GCAT, VPREB3, LY6G5C, ALG6, EDARADD, NXPE3, ACOT8, SMARCA4, WDR24, ACKR3, SLC38A1, IL4I1, SCO1, COA3, PCF11, GNAI2, LTAP1, DENND3, DHX15,
TMEM120A, TNFRSF4, TRAPPC3, FLOT1, C6orf47, EEF2, FANCG, KHDC4, GABPB1, TCEAL5, DESI2, SERINC1, CXCR5, RING1, PTGS2, ACER3, ABHD5, TNF, CIB2, ATP6V1E2, PDCL3, DPP3, RIMOC1, PEX10, TRAPPC6B,
DCTD, MPPE1, LAMP3, MBD4, NARS1, KLF9, RIPOR1, BASP1, CCND1, RASGRP1, MAPK3, PIN4, L3MBTL2, TMEM33, PDCD7, HACD1, DENND5A, BMF, AGRN, TWSG1, GJB2, PTP4A3, INTS10, PPP1R3D, RHOG,
FHL2, SLC16A9, CPNE3, LAPTM5, CRAT, SRSF7, DANCR, AKAP5, WEE1, ZNF876P, F13A1, CYP20A1, NICN1, RHNO1, SOX9, TAPBPL, SLC38A2, IGFBP6, NUDT14, ACADVL, TMEM216, ARMCX2, RBM3, C1orf115, VPS37B,
HMGN4, ADPRS, C1GALT1C1, LPAR5, FUT8, SETD1B, IL13RA1, LAPTM4B, MMADHC, CATSPER2, SMIM1, ISOC2, MKRN2, B3GALNT1, ADAM15, MSRA, EIF2AK3, CEP164, HOXB5, PTOV1, PLS3, LRRC4C, ZNF510, DCXR, UBA6,
MAP3K8, CCDC198, RAB15, AMDHD2, PPAT, SERP1, COQ3, UNG, LMOD3, PPDPF, IRX6, HIC1, EIF2AK4, CCND3, MYB, ATP6AP1, WDR19, MUC6, OSTM1, ZNF280B, HDAC8, CHCHD10, KRT18, CPD, DDR1,
RHOBTB3, DYNLT1, MCMDC2, CTTNBP2NL, GRAMD1A, TATDN3, JUNB, STARD5, TKFC, APOBEC3G, EBI3, TOX4, BLK, IGF2R, MND1, PTDSS2, FBXO32, FCSK, VPS35, BABAM1, KCTD13, FCRLA, APEX2, MBTPS1, MACROH2A2,
RAB3IP, LOC100130298, NCS1, FSCN1, PHLPP2, YTHDC2, ABCA6, LINC02900, EIF3M, ZW10, PCYT2, CXCL14, ECHS1, DTX3L, FURIN, ADCK2, TESK1, MAML1, NECAP2, SLC25A44, LYSMD4, POFUT1, PATL1, INSM1, TNFSF4,
RIGI, BPNT1, MPC2, SRRT, CCL17, BLOC1S6, SPATA18, HPCAL1, XTBD1, ZNF841, USP1, PCNX4, TMEM185B, ITGAE, SRPRA, BEX5, NDRG4, RILPL1, SCPEP1, CYB5B, CA5B, AAR2, BNIP2, GTF2E2, BTN3A2,
PNKD, AOC1, CCDC28A, CENPK, SFT2D3, OSCP1, CD69, ADISSP, NBEAL2, PIK3CD, CCDC15, DMC1, RPL39L, TIPE2, SMAP2, BIRC6, GRAP2, WIPI1, GAR1, PSMD6, CCDC93, AP4B1, TP53BP1, TTC27, C12orf75,
AXIN1, NINJ1, LIPA, UBE2Q1, CCDC69, ATP6AP2, METTL1, TRIOBP, LSM2, NCBP1, FXYD5, FABP4, FGFRL1, DDIT4L, CXCL8, PAFAH1B3, FARP2, ARID3A, CD83, SCMH1, ZNF280C, RINT1, PLGRKT, LPAR2, TSPO
